Organism: Homo sapiens
Source: Enrichr library LINCS L1000 Chem Pert Consensus Sigs
Set type: genes differentially expressed after treatment with a drug or compound
Resource: https://maayanlab.cloud/sigcom-lincs/#/Download

Up-regulated or higher (243):
ABHD11, ABHD3, ACADVL, ACSL1, ACVR1B, ADA2, ADAM10, AGRN, AKR1B1, AKR1C3, ALDH1A1, ALDH2, ANPEP, AP3D1, APLP2, AQP3, AQP9, ARAF, ARHGAP32, ASRGL1, ATP6V0E2, ATP9A, B4GALT3, BASP1, BCR,
BID, BLVRB, BSG, C5AR1, CA2, CALML5, CCL5, CCL8, CCR1, CCR2, CD177, CD1D, CDC20, CDC25B, CEP55, CHEK1, CHN2, CHST2, CLASRP, CLEC4A, CLMN, CNPY3, COBL, COL9A3, COPA,
CPM, CPSF1, CSF3R, CYP1B1, DAPK1, DDX11, DGKZ, DIXDC1, DNAJA3, DNAJB2, DNAJC11, DNMBP, DPAGT1, DPP4, DYNC1H1, EFHD2, EIF2S3, EIF5A, ELMO1, EML3, ENG, EPHX2, EXT1, FANCG, FCER1A,
FCGR2A, FOXN3, FRAT1, FRAT2, FRY, FSD1, GABRP, GANAB, GATA2, GNAQ, GPR37, GUSB, HBD, HDGF, HIC2, HMG20B, HMGCS2, HNMT, HNRNPM, HOXB2, HOXB6, HOXB7, HOXC6, HSPA6, HSPA8,
HUWE1, HYOU1, IGSF6, IL13RA1, IMPA2, IPO13, IRF2, ITGA6, ITPRID2, JCHAIN, KAZN, KCNJ2, KIF13B, KIF20A, KLHL21, KLRK1, KRT18, LASP1, LDLRAP1, LGALS2, LMNB1, LMNB2, LONP1, LYZ, MAGEA1,
MAGEA12, MAGEA3, MAGEA4, MAGEA6, MAGEB2, MAP2K2, MBOAT7, MCM10, MCOLN1, MEN1, MFN2, MINDY1, MKNK1, MLEC, MNDA, MPP1, MSMB, MTA1, MYOF, MYRF, MZB1, NADK, NEFH, NMT2, NR2F1,
NR2F6, NRGN, NT5DC2, NTS, OGFOD3, OGT, P3H2, PCBP4, PCCB, PCSK5, PI4KA, PIEZO2, PIK3CB, PIP, PLA2G7, PLAAT3, PLAAT4, PLAC8, PLBD1, PLK2, PLPP2, PLS1, PLXNA2, PLXND1, PMM2,
PMP22, PNPLA6, POLR2E, POLRMT, PRKCA, PRKCSH, PRPF19, PSAP, PSMD2, PSMD3, PUF60, RAB20, RAB4A, RARRES1, RERE, RGS2, RIN2, RPS6KA1, RRS1, RTN1, RXRA, S100A12, SAMHD1, SCGB2A2, SEC14L1,
SEMA4D, SERPINA1, SERPINB2, SFRP1, SIDT2, SIGLEC1, SIK3, SLC11A2, SLC12A8, SLC16A1, SLC22A4, SNRNP70, SOX9, SPEN, SSX1, ST14, STIP1, SVIL, TARBP1, TBC1D31, TEX261, TGM2, TIMM13, TLE4, TLK2,
TLR4, TMEM164, TMEM259, TNFRSF17, TNFSF10, TPD52, TYMP, UBE3B, UCP2, VAMP1, VOPP1, VWA8, WDR7, XK, ZBTB18, ZNF318, ZNF91, ZZEF1

Down-regulated or lower (245):
ACAT2, ACKR3, ACOT9, ACTA2, ADD3, ADGRG2, ADH5, ADIRF, AEBP1, AGR2, AK4, ALDH1A3, ALG5, ANK2, ANXA3, AREG, ARHGEF6, ARL6IP5, ARMCX1, ARMCX2, ARPC3, ASPN, ATP5F1E, ATP6V1G1, ATRAID,
BEX4, BTG3, C1R, C1S, CAB39L, CBR3, CBX3, CCDC90B, CCL19, CCL21, CCN1, CCN5, CCNA1, CCND2, CD200, CD52, CD83, CD9, CD99, CDH1, CEACAM1, CEACAM6, CEMIP, CFI, CLEC11A,
CLTB, CNIH4, COL17A1, COMP, COX17, COX7A1, CPE, CRISP3, CRNN, CSRP2, CTSK, CXADR, CXCL14, CYP51A1, CYTL1, DCX, DDR2, DECR1, DES, DKK3, DLC1, DNAJC12, DPT, ECM1, ECM2,
EIF1AY, EIF4E2, ELOB, EMP1, ENPP1, EPHA4, ERG, ESR1, F3, FABP4, FAM162A, FGFR1, FHL1, FILIP1L, FMOD, FXYD1, FXYD3, GABARAPL2, GALNT3, GGH, GNAS, GOLGA8H, GPM6B, GPNMB, GPR87,
GPX3, GRAMD1C, GREM1, GSTM3, GSTO1, GUCY1A1, HAMP, HEBP1, HIGD1A, HMGCS1, HOPX, HPGD, HSBP1, HSPB8, ICA1, IFI27, IFT27, IL1B, ITM2A, JAG1, KCNF1, KCNJ16, KCNK2, KIF1A, KRCC1,
KRT13, KRT19, KRT5, KRT6A, KRT6B, LAMC1, LAMC2, LCN2, LRBA, LTBP1, LXN, LY6H, MAB21L2, MAP1LC3B, MAP9, MECOM, MEF2C, MFAP4, MFAP5, MGP, MMP3, MMP9, MNAT1, MOXD1, MPO,
MREG, MSMO1, MT3, MXRA5, MXRA7, MYL12A, MYL12B, MYL6, NBEAL2, NFATC3, NMRK1, NPTX2, NR1D2, NSG1, NT5E, OLFM1, P4HTM, PCNA, PCOLCE2, PCP4, PCSK1N, PDCD10, PDE6D, PDPN, PEG3,
PHLDA1, PKP1, PLA1A, PLPPR4, PLS3, PRDX4, PRELID3B, PRELP, PRKD3, PRR7, PTGIS, RAMP1, RAP1B, RARRES2, RBM34, RBP1, RBX1, RCN2, RDH11, REEP5, RGS1, RHCG, RPL26L1, RPS26, RPS27L,
S100A2, SAMD4A, SCRG1, SEMA5A, SEMA6A, SERPINA3, SERPINI1, SH3BGR, SLC22A3, SPARC, SPARCL1, SPCS1, SPINK1, SPRR1A, SPRR1B, SPRR2B, SPRR3, SQLE, SRPX2, SSR4, SST, STN1, STOM, SULF1, SYNJ2BP,
TCEAL9, TCIM, THBS2, THBS4, TIMP3, TMEM106B, TMEM47, TNNT1, TSPAN7, TUBB2B, TULP3, TVP23B, UBE2E1, UBL5, UGDH, UPP1, WASF1, WASHC3, YEATS4, ZBTB20

Gene set: Lomifylline
